# moroxydine-1944

Organism: Homo sapiens
Source: Enrichr library Old CMAP
Set type: genes differentially expressed after treatment with a drug or compound
Resource: http://www.broadinstitute.org/cmap/

Up-regulated or higher (100):
COPS7B PRR16 KLF12 AMBRA1 ANGEL1 MTMR11 ALDH3B1 S100A3 CLDN1 GYG2 CCPG1 PTGS2 DNAJA4 PTP4A1 BCL11A GSE1 MLL4 DLX2 ATP9B INHBA MTF2 PTGDS CXCL5 TLN2 TPT1
FOSL2 AREG HOXC10 LOC100287076 SPEG CIDEB CD84 KLHL35 KIFC1 GPATCH3 DBNDD1 WWOX CYP2E1 IKBKB VIPR2 CACNB3 PIK3R1 RHOB ACSL4 HNF1B IGF1R GLI3 TPRA1 ZNF518A EDA
PLCD1 GSK3A SOCS1 DAB2 VPS13D BIK PPP1R26 ELF1 TRIM10 MGC5566 CHRNA9 CDS1 GYPB KLHL24 DNAJC12 CCRL2 PAK2 SLC4A7 NUP205 LIF PARM1 EPN3 TTR INHBC SLC4A4
TRIL PKP4 THEM6 PAFAH1B2 NCKAP1 THTPA TNFAIP1 ADGRG2 LPP CA12 CUL2 ABHD5 RUSC2 CEACAM5 SAA4 SEMA3C GIMAP5 RIPPLY3 ZNF165 CENPI RECQL5 KRIT1 FBXO5 ATP7B HAS2

Down-regulated or lower (100):
DCTN4, GPS1, GDE1, LAS1L, SLC31A1, BSG, YIPF5, TINF2, PSME3IP1, JAM3, EFNA4, ASB6, GAMT, ERP29, HNRNPF, PPL, PPCDC, KATNA1, FGD6, ACD, AIFM1, CROT, CHMP2A, CAPRIN2, CZIB,
ID1, CFAP74, RUVBL2, AP3M2, SLC27A5, ECH1, UBE2O, GIT1, IK, HELLS, NMNAT2, H2AC14, PKN1, KLHL12, LOC171220, GRM6, LYPD1, WARS2, MRPL35, KLHDC4, MST1R, LOC100292959, DHRS3, PUS7L, RAB32,
DHX16, HCFC2, MINDY3, CLK3, FAF1, EXOC5, P3H1, STX10, ZNF552, HSPBP1, PYGB, CTNNBIP1, MARCHF2, BMS1, TTC4, TMEM187, UVRAG, PSMC3, SPSB1, ZBED1, CHAF1B, CMAS, CHST12, CLPB, GPRC5D,
TPST1, SMC6, CTPS2, BRD7, MTMR12, RECQL4, NSUN3, FKBPL, CEP85, SLC1A5, AKIRIN1, BSCL2, FRG1, SLC5A5, ERI3, NUPR1, DCLRE1B, RAB36, SLC50A1, ANXA2P3, POLD1, MPDU1, BMAL2, RBBP5, SLC29A3
